CPC009 HEPG2 6H-BRD-K39757396-10.0
Homo sapiens, Enrichr library LINCS L1000 Chem Pert

Set type: genes differentially expressed after treatment with a drug or compound
Resource: https://clue.io/

Up-regulated or higher (52):
AASS, ABCA1, ADAM11, ADCY2, ADH5, ADRA2B, AGO2, AHR, ALG12, ALOX5AP, AP2S1, ARHGAP19, ARHGAP22, BCKDK, BCL10, BIRC2, CCR9, CEP76, CPD, CYP51A1, DICER1, DKK3, EIF3M, ELK4, ERG,
FBXO9, FLJ42627, GTF2H2B, ITGB3BP, JMJD7, JPT2, KIF5C, LAP3, LOXL1, MTCL1, NPHP4, NR0B2, OGT, PRPF18, PTGES, SH3BP5, SLC5A6, TLCD3A, TM6SF1, TMEM97, UBE2C, ZNF783, ZNF787, ZNF79, ZNHIT2,
ZNHIT3, ZNHIT6

Down-regulated or lower (43):
- PGRMC1 (progesterone receptor membrane component 1)
- RBMS1 (RNA binding motif single stranded interacting protein 1)
- CD7 (CD7 molecule)
- CD58 (CD58 molecule)
- HLA-F-AS1 (HLA-F antisense RNA 1)
- KHDRBS3 (KH RNA binding domain containing, signal transduction associated 3)
- ADO (2-aminoethanethiol dioxygenase)
- ISL1 (ISL LIM homeobox 1)
- CDC42 (cell division cycle 42)
- PMPCA (peptidase, mitochondrial processing subunit alpha)
- CDH2 (cadherin 2)
- HCG4B (HLA complex group 4B)
- MBD2 (methyl-CpG binding domain protein 2)
- ALDH18A1 (aldehyde dehydrogenase 18 family member A1)
- KAT7 (lysine acetyltransferase 7)
- ST3GAL6 (ST3 beta-galactoside alpha-2,3-sialyltransferase 6)
- STK10 (serine/threonine kinase 10)
- C6orf62 (chromosome 6 open reading frame 62)
- ATP6V0E1 (ATPase H+ transporting V0 subunit e1)
- SEC61A2 (SEC61 translocon subunit alpha 2)
- PTPN12 (protein tyrosine phosphatase non-receptor type 12)
- ACOX1 (acyl-CoA oxidase 1)
- CIB2 (calcium and integrin binding family member 2)
- SNTB2 (syntrophin beta 2)
- ICAM3 (intercellular adhesion molecule 3)
- ABHD2 (abhydrolase domain containing 2, acylglycerol lipase)
- EPS8 (EGFR pathway substrate 8, signaling adaptor)
- STAMBP (STAM binding protein)
- FAM234B (family with sequence similarity 234 member B)
- CD47 (CD47 molecule)
- APEH (acylaminoacyl-peptide hydrolase)
- ITGB3 (integrin subunit beta 3)
- AMOT (angiomotin)
- CD164 (CD164 molecule)
- SMAD3 (SMAD family member 3)
- MBNL1 (muscleblind like splicing regulator 1)
- QTGAL (queuosine-tRNA galactosyltransferase)
- BBS4 (Bardet-Biedl syndrome 4)
- ATXN7L1 (ataxin 7 like 1)
- CNNM3 (cyclin and CBS domain divalent metal cation transport mediator 3)
- CTTN (cortactin)
- PRY (PTPN13 like Y-linked)
- ATXN2L (ataxin 2 like)
